Gene set: CRCGN009_HEPG2_24H:O09
Species: Homo sapiens
Database: Harmonizome dataset Carcinogenome Chemical Perturbation Carcinogenicity Signatures
Description: monochloroacetic acid 9.7 um perturbation at 24 h in HEPG2 (Carcinogenome)
Set type: small molecule perturbation
Association: gene-small molecule perturbation associations by differential expression of gene following small molecule perturbation
Measurement: gene expression by L1000 assay

Increased expression (28):
- DYNLT3 (dynein light chain Tctex-type 3)
- MAP7 (microtubule associated protein 7)
- GPER1 (G protein-coupled estrogen receptor 1)
- PPARG (peroxisome proliferator activated receptor gamma)
- AGL (amylo-alpha-1,6-glucosidase and 4-alpha-glucanotransferase)
- P4HTM (prolyl 4-hydroxylase, transmembrane)
- DIPK1A (divergent protein kinase domain 1A)
- NOTCH1 (notch receptor 1)
- CYCS (cytochrome c, somatic)
- E2F2 (E2F transcription factor 2)
- DYRK3 (dual specificity tyrosine phosphorylation regulated kinase 3)
- SATB1 (SATB homeobox 1)
- CDPF1 (cysteine rich DPF motif domain containing 1)
- MAP3K4 (mitogen-activated protein kinase kinase kinase 4)
- FPGS (folylpolyglutamate synthase)
- CHEK2 (checkpoint kinase 2)
- RAB11FIP1 (RAB11 family interacting protein 1)
- COPS7A (COP9 signalosome subunit 7A)
- TPD52L2 (TPD52 like 2)
- LOC122526780 (uncharacterized LOC122526780)
- IKBKE (inhibitor of nuclear factor kappa B kinase subunit epsilon)
- EVL (Enah/Vasp-like)
- GPATCH8 (G-patch domain containing 8)
- HEBP1 (heme binding protein 1)
- VGLL3 (vestigial like family member 3)
- LPAR2 (lysophosphatidic acid receptor 2)
- TUBB4B (tubulin beta 4B class IVb)
- UBQLN2 (ubiquilin 2)

Decreased expression (22):
CCNB2, ZW10, HSD17B11, LDHD, HERPUD1, SLC25A13, ST6GALNAC2, IARS2, CASP7, TRIB3, ZMIZ1, GNAS, NGRN, PSMB10, RFC2, COG2, NRIP1, SEZ6L2, CTNNBL1, HMG20B, RALA, MGP
